CPC005 A549 24H-fluocinonide-10.0
Homo sapiens, Enrichr library LINCS L1000 Chem Pert

Set type: genes differentially expressed after treatment with a drug or compound
Resource: https://clue.io/

Up-regulated or higher (81):
APOBEC3A ARID5B ELAVL4 GLUL CBLL1 CACNG5 SLC5A6 KCNMA1 BUB1 CCKBR APOBEC3B ZSWIM1 CASP1 SORBS3 ZWINT COPS8 DCAF6 PPIL2 CCDC144A LAP3 CES2 ATP6V0E1 AGA HNRNPH2 COLGALT2
PLS1 GPAA1 HAUS5 ATF7IP ZSCAN5A ZNF586 ABHD2 ADRA2A AGRN EHD2 NUP210 ETHE1 CD58 ADRA2B ATG13 KATNA1 TRIM13 C14orf93 ARFIP1 CWH43 CCL18 GHRHR ITGA8 AMDHD2 CYTH1
GPD2 FMO2 NUDT9 ZWILCH TIPARP ASGR2 DSN1 IFNA2 NPRL2 ZNF329 LGI1 IL16 ITGB4 ADH5 CLN3 CLCN3 HEXIM1 HMBS CAPRIN1 ALMS1 GPER1 CCND3 CASP6 CEP170 CYP1A2
APEH ADRA1A BCL6 FBXL6 KARS1 ATF4

Down-regulated or lower (78):
- AAK1 (AP2 associated kinase 1)
- ABCA5 (ATP binding cassette subfamily A member 5)
- ABHD6 (abhydrolase domain containing 6, acylglycerol lipase)
- ADAM22 (ADAM metallopeptidase domain 22)
- ADD3 (adducin 3)
- ADGRB1 (adhesion G protein-coupled receptor B1)
- AGXT (alanine--glyoxylate aminotransferase)
- AKT1 (AKT serine/threonine kinase 1)
- AOX1 (aldehyde oxidase 1)
- ARID1A (AT-rich interaction domain 1A)
- ATAD2 (ATPase family AAA domain containing 2)
- ATP2A3 (ATPase sarcoplasmic/endoplasmic reticulum Ca2+ transporting 3)
- ATP6V0A2 (ATPase H+ transporting V0 subunit a2)
- ATXN2L (ataxin 2 like)
- BAHCC1 (BAH domain and coiled-coil containing 1)
- BAHD1 (bromo adjacent homology domain containing 1)
- C6orf62 (chromosome 6 open reading frame 62)
- CACNA1I (calcium voltage-gated channel subunit alpha1 I)
- CALU (calumenin)
- CARMIL1 (capping protein regulator and myosin 1 linker 1)
- CCND2 (cyclin D2)
- CD7 (CD7 molecule)
- CDC16 (cell division cycle 16)
- CDHR5 (cadherin related family member 5)
- CDKN2D (cyclin dependent kinase inhibitor 2D)
- CDV3 (CDV3 homolog)
- CEND1 (cell cycle exit and neuronal differentiation 1)
- CLN8 (CLN8 transmembrane ER and ERGIC protein)
- DNPH1 (2'-deoxynucleoside 5'-phosphate N-hydrolase 1)
- DNTTIP2 (deoxynucleotidyltransferase terminal interacting protein 2)
- DPY19L2P2 (DPY19L2 pseudogene 2)
- EHBP1 (EH domain binding protein 1)
- ERBIN (erbb2 interacting protein)
- F3 (coagulation factor III, tissue factor)
- GJB3 (gap junction protein beta 3)
- GTF2E2 (general transcription factor IIE subunit 2)
- HDC (histidine decarboxylase)
- HLA-DRA (major histocompatibility complex, class II, DR alpha)
- HSPG2 (heparan sulfate proteoglycan 2)
- IDUA (alpha-L-iduronidase)
- KIF14 (kinesin family member 14)
- KNOP1 (lysine rich nucleolar protein 1)
- L1CAM (L1 cell adhesion molecule)
- LAMB4 (laminin subunit beta 4)
- MACIR (macrophage immunometabolism regulator)
- NALF2 (NALCN channel auxiliary factor 2)
- NOP14-AS1 (NOP14 antisense RNA 1)
- NOS3 (nitric oxide synthase 3)
- NOSIP (nitric oxide synthase interacting protein)
- NOX4 (NADPH oxidase 4)
- NPR2 (natriuretic peptide receptor 2)
- OPRM1 (opioid receptor mu 1)
- P4HA2 (prolyl 4-hydroxylase subunit alpha 2)
- PDS5A (PDS5 cohesin associated factor A)
- POLR1HASP (POLR1H antisense, pseudogene)
- PROS1 (protein S)
- SH3BP5 (SH3 domain binding protein 5)
- SLC26A1 (solute carrier family 26 member 1)
- SMC4 (structural maintenance of chromosomes 4)
- TALDO1 (transaldolase 1)
- TANC2 (tetratricopeptide repeat, ankyrin repeat and coiled-coil containing 2)
- TGFBR2 (transforming growth factor beta receptor 2)
- TOR1A (torsin family 1 member A)
- TRAM2 (translocation associated membrane protein 2)
- TRIM23 (tripartite motif containing 23)
- XBP1 (X-box binding protein 1)
- XPNPEP2 (X-prolyl aminopeptidase 2)
- ZNF839 (zinc finger protein 839)
- ZNF84 (zinc finger protein 84)
- ZNF93 (zinc finger protein 93)
- ZNHIT1 (zinc finger HIT-type containing 1)
- ZNRF4 (zinc and ring finger 4)
- ZP2 (zona pellucida glycoprotein 2)
- ZRSR2 (zinc finger CCCH-type, RNA binding motif and serine/arginine rich 2)
- ZSCAN12 (zinc finger and SCAN domain containing 12)
- ZSCAN16 (zinc finger and SCAN domain containing 16)
- ZYX (zyxin)
- ZZEF1 (zinc finger ZZ-type and EF-hand domain containing 1)
